BRD-K15108141_gemcitabine_A549_6.0_h_0.08_um
Homo sapiens, Harmonizome dataset LINCS L1000 CMAP Signatures of Differentially Expressed Genes for Small Molecules

Set type: small molecule perturbation
Association: gene-small molecule associations by differential expression of gene following small molecule perturbation
Measurement: gene expression by L1000 assay

Increased expression (49):
- MLPH (melanophilin)
- XIST (X inactive specific transcript)
- NFATC3 (nuclear factor of activated T cells 3)
- TRIM22 (tripartite motif containing 22)
- FAS (Fas cell surface death receptor)
- KRT6A (keratin 6A)
- MTSS1 (MTSS I-BAR domain containing 1)
- SCGB2A1 (secretoglobin family 2A member 1)
- SESN1 (sestrin 1)
- PEG10 (paternally expressed 10)
- DENND2B (DENN domain containing 2B)
- NEFL (neurofilament light chain)
- TLE4 (TLE family member 4, transcriptional corepressor)
- HLA-B (major histocompatibility complex, class I, B)
- TMEM123 (transmembrane protein 123)
- SDC2 (syndecan 2)
- GSTP1 (glutathione S-transferase pi 1)
- SCGB2A2 (secretoglobin family 2A member 2)
- JCHAIN (joining chain of multimeric IgA and IgM)
- RRAS2 (RAS related 2)
- GPC4 (glypican 4)
- MMP7 (matrix metallopeptidase 7)
- SCGB1D2 (secretoglobin family 1D member 2)
- DUSP14 (dual specificity phosphatase 14)
- NXN (nucleoredoxin)
- LPAR6 (lysophosphatidic acid receptor 6)
- RETREG1 (reticulophagy regulator 1)
- CNN3 (calponin 3)
- ALOX5AP (arachidonate 5-lipoxygenase activating protein)
- CD164 (CD164 molecule)
- ITGAM (integrin subunit alpha M)
- RFTN1 (raftlin, lipid raft linker 1)
- CDKN1A (cyclin dependent kinase inhibitor 1A)
- TNFSF10 (TNF superfamily member 10)
- IGL (immunoglobulin lambda locus)
- CCL5 (C-C motif chemokine ligand 5)
- TPD52 (tumor protein D52)
- S100A9 (S100 calcium binding protein A9)
- SOCS1 (suppressor of cytokine signaling 1)
- ALDH1A2 (aldehyde dehydrogenase 1 family member A2)
- RCBTB2 (RCC1 and BTB domain containing protein 2)
- PTPRN2 (protein tyrosine phosphatase receptor type N2)
- S100A8 (S100 calcium binding protein A8)
- GATA3 (GATA binding protein 3)
- SERPINB9 (serpin family B member 9)
- PMAIP1 (phorbol-12-myristate-13-acetate-induced protein 1)
- HLA-DQB1 (major histocompatibility complex, class II, DQ beta 1)
- CCL2 (C-C motif chemokine ligand 2)
- 1060P11.3

Decreased expression (61):
ADGRG6 ADIRF ALDOB APOLD1 AREG ARL6IP1 ASPM AURKA AURKB BIRC5 BMP6 BUB1 BUB3 CCNA2 CCNF CDCA3 CDCA8 CDKN1B CDKN3 CENPA CENPE CENPF CEP55 DEPDC1 DKK1
DLGAP5 FOLR1 FST GPSM2 GTSE1 HJURP HMGB2 HMMR HOXC6 JPT1 KIF14 KIF18B KIF20A KIF23 KIF2C KIF4A MKI67 MT1H MYH11 MYLK NDC80 NEK2 NNMT ODC1 PECAM1
PLK1 PODXL PSMD4 PSRC1 PTTG1 RARRES1 SPAG5 SPC25 TFPI TGFBR2 UBE2C
